# Jo-1 Inclusion Body Myositis GSE102138 1

Organism: Homo sapiens
Source: Enrichr library RNAseq Automatic GEO Signatures Human
Set type: genes differentially expressed between conditions of a GEO RNA-seq study

Up-regulated or higher (250):
CHFR, MYO5B, ICOSLG, RSRP1, RPS6KA6, SLA2, NNMT, DNAJA4, PCSK7, ERV3-1, LRRK1, EVL, PGGHG, ATP1A1, TRIM38, SRGAP1, LRRC4, TAS1R3, UNC13D, TMEM106A, RAB9B, ADAMTS16, EVC, NPIPB5, TIPE3,
LUZP1, ATF3, SMAD9, HSPA6, RUNX1T1, ZNF675, SH3PXD2A, SPX, CDC14B, PHOSPHO1, AHNAK2, LENG8, JMJD7-PLA2G4B, NRBP2, TNFAIP3, CFH, ZNF43, NTN1, CH17-258A22.4, ODF2L, CERS4, ZNF385B, ATP9A, TRIM56, C10orf67,
UBXN11, KRT80, NPNT, IL10RB, ZNF217, GBP2, ZNF555, PLXNB1, CCDC39, GDF11, HDAC7, EDA2R, NOD1, WSB1, CAMK1D, GOLGA8A, AAK1, TM4SF19, GSTT2B, MVP, ZNF556, TUBA1C, PANX1, ZFC3H1, DNAH3,
CYBC1, MTCL2, GTSE1, TGFB3, EGLN3, DNMT1, DBNL, ZFP36L2, FLRT2, CD44, HPCAL1, PLEKHA5, FAS, GLYCTK, TNFRSF14, CTDSPL, SEC16B, TPD52L1, DYNC2H1, CCDC200, STC2, AHSA2P, DUOX1, LGI2, CYFIP1,
SPHK1, CLIC4, IQCN, FUS, PLEKHA7, TCAF1, IRX6, OTOF, KCNE4, JAM3, SLC7A1, GSDME, ITGA5, CIMAP1B, MAPK8IP3, MYO9B, XAF1, UAP1L1, FRK, EML2, BMS1P1, ZNF93, TENM1, FKBP11, TTLL3,
CSPG4, CKB, PLEKHM1P1, CMIP, CDKN2B, NBPF9, STAMBPL1, CCDC14, ARHGEF2, MYH6, DNAH1, PHYKPL, DNM1, TMEM178B, NES, SH2B3, CYSLTR1, ATG16L2, IGDCC4, MAN1C1, NOVA1, CYB5R3, SHISA9, KIF2A, NPIPB4,
TRPV3, SYT15, FMN1, KCNC4, WASH5P, RP11-295K3.1, AP000769.1, ELN, ITPR3, FGD2, C14orf132, SSC5D, NLRP1, PLEKHG5, TNFRSF1B, GOLGA8B, AKNA, STAT6, FCGR2C, STAB1, MAGI1, ABLIM1, ODF2, IGSF10, RIMKLB,
BEST3, TCF7, CFAP54, TBC1D16, EPHB2, ADAMTS1, PATL2, PRUNE2, SLC36A1, PLXNA3, GPR153, CES2, TTC14, MATCAP1, SESTD1, NCKAP5L, TPPP3, ARHGEF17, ITPR2, GPR132, SPN, GPSM2, SHC4, ZNF8, TSKU,
MBOAT2, TLE3, P2RX5, PARP4, ZMIZ2, MYH7B, S100A6, DIRAS1, KCNB1, CA3, RPL23AP82, CPN2, AMPD2, CHKB, CLEC2B, ANKRD36C, SPP1, ITGA11, CYP26B1, DISC1, COL5A1, SP100, RP11-568K15.1, AMPD3, TLDC2,
TTC7A, FAM156A, ZNF382, TBC1D8B, MAP4K1, CNTRL, TMEM63A, LILRB5, GALNT17, RUBCN, ZNF841, GABRE, ANKRD36, MYO18A, ADAM33, FADS3, DTX3, SRGAP2, PREX1, FAM20A, PHLDA3, NAIP, KIAA1671, GRAMD2B, ACTC1

Down-regulated or lower (250):
AAMDC, ABRA, ACADM, ADK, ADSL, AHCYL1, AIMP2, AKAP19, AKTIP, ALDH1A2, ALDOA, ALKBH7, ANAPC16, AQP4, ARNT2, ARRDC2, ART3, ASB11, ASB15, ASB2, ASB8, ATP2A1, ATP2B2, ATP5F1D, BCAP31P1,
BPGM, BTBD3, CA2, CBX1, CCDC117, CCNG1, CD38, CEBPZOS, CHAF1B, CHRAC1, CIMIP2B, CIROZ, CISD1, CMBL, CNST, COG4, COPS3, COPS5, COXFA4L2, CYP27A1, DDT, DDX19A, DDX23, DEPTOR, DHPS,
DHRS7C, DLAT, DNASE1L1, DNPH1, DOK5, DUS3L, EEF1B2, ELOA, ELOB, EMC4, EML1, ENO3, ENSA, FAM53C, FBP2, FBXO34, FKBP4, FRMPD1, G3BP1, GADL1, GAMT, GATM, GET1, GGT7, GMPR,
GOT2, GPD1, GPD2, GPR157, GREM2, GRIK2, GRSF1, GSTA4, GTF3C5, H2AZ1, HCN1, HIKESHI, HINT1, HSF2, IFNLR1, IMP3, IMPA2, INTS8, IP6K3, JMJD6, KARS1, KBTBD13, KCNJ12, KCNN2, KCNS3,
KCNT1, KEAP1, KIAA1143, KIAA2013, KLHL23, LIPT2, LIX1L, LMOD1, LNPK, LYRM7, LYSMD1, MACO1, MAN2A2, MIOS, MLEC, MLF1, MSRB3, MSS51, MSTN, MTMR14, MYBPC2, MYH1, MYH2, MYL1, MYL11,
MYLK4, MYORG, MYOZ1, NANOS1, NDUFA2, NDUFB11, NDUFS3, NDUFS7, NEDD4, NFKBIA, NIBAN1, NMNAT1, NMRK1, NOP10, NOTUM, NPTX1, NRG4, NRIP1, NUP98, OAT, OLFM1, OR7E47P, OSER1, PAM16, PAQR4,
PATJ, PCYOX1, PEBP4, PEX6, PFKFB1, PFKM, PGK1, PGM1, PGM2L1, PHF20, PHKA1, PHKB, PHKG1, PIH1D1, PKM, PLCB1, PLCD4, PLCL1, PPP1R2, PPP1R3A, PPP3CB, PSMA2, PSMB6, PTER, PTPRB,
RAB12, RAB5IF, RASL12, RBM8A, RCSD1, RFESD, RNF157, RNF41, RP11-178C3.1, RPL38, RPP25L, RPS15A, RPS18, RPS21, RRM1, RRP36, RTF2, RTN2, SACK1A, SACK1B, SAMM50, SCN1B, SCUBE2, SDHAF4, SECISBP2,
SELENOW, SEPHS1, SESN1, SH3RF2, SHISA2, SIX2, SLC25A12, SLC25A33, SLC37A4, SLC47A1, SLC7A2, SMIM30, SNRNP25, SNRPD3, SOX6, SRPRA, SRRD, ST13, STOML2, SUGCT, TAF7, TARS3, TBL3, TEF, THAP11,
TMBIM6, TMED1, TMEM233, TMEM266, TMEM52, TMTC4, TNNC2, TNNI2, TNNT3, TPM1, TRIM63, TSC22D3, TSPYL1, TUSC2, UAP1, UBB, UBXN1, UHMK1, UNC45B, UQCRH, WDR47, XTBD1, ZNF32, ZNF672, ZNG1B

Study: GSE102138
